LJP006 A549 24H-BI-2536-10
Homo sapiens, Enrichr library LINCS L1000 Chem Pert

Set type: genes differentially expressed after treatment with a drug or compound
Resource: https://clue.io/

Up-regulated or higher (114):
- AACS (acetoacetyl-CoA synthetase)
- ABCA5 (ATP binding cassette subfamily A member 5)
- ACSL3 (acyl-CoA synthetase long chain family member 3)
- ADI1 (acireductone dioxygenase 1)
- AKAP8L (A-kinase anchoring protein 8 like)
- ALDOC (aldolase, fructose-bisphosphate C)
- ARG2 (arginase 2)
- ASS1 (argininosuccinate synthase 1)
- ATF3 (activating transcription factor 3)
- ATP1B3 (ATPase Na+/K+ transporting subunit beta 3)
- BTG1 (BTG anti-proliferation factor 1)
- CALM1 (calmodulin 1)
- CCDC85B (coiled-coil domain containing 85B)
- CD9 (CD9 molecule)
- CEBPA (CCAAT enhancer binding protein alpha)
- COL2A1 (collagen type II alpha 1 chain)
- COL9A3 (collagen type IX alpha 3 chain)
- CYP51A1 (cytochrome P450 family 51 subfamily A member 1)
- DDX3Y (DEAD-box helicase 3 Y-linked)
- DHCR24 (24-dehydrocholesterol reductase)
- DHCR7 (7-dehydrocholesterol reductase)
- DHDDS (dehydrodolichyl diphosphate synthase subunit)
- DNAJC6 (DnaJ heat shock protein family (Hsp40) member C6)
- DUSP5 (dual specificity phosphatase 5)
- EFNB2 (ephrin B2)
- EGR1 (early growth response 1)
- EZR (ezrin)
- FAM50A (family with sequence similarity 50 member A)
- FASN (fatty acid synthase)
- FDFT1 (farnesyl-diphosphate farnesyltransferase 1)
- FNBP1 (formin binding protein 1)
- FOXN3 (forkhead box N3)
- FXYD3 (FXYD domain containing ion transport regulator 3)
- GAL (galanin and GMAP prepropeptide)
- GCH1 (GTP cyclohydrolase 1)
- GPM6B (glycoprotein M6B)
- GPNMB (glycoprotein nmb)
- GSTM3 (glutathione S-transferase mu 3)
- H1-2 (H1.2 linker histone, cluster member)
- H2AC25 (H2A clustered histone 25)
- H2AC6 (H2A clustered histone 6)
- H2AC8 (H2A clustered histone 8)
- H2BC12 (H2B clustered histone 12)
- H2BC12L (H2B clustered histone 12 like)
- H2BC21 (H2B clustered histone 21)
- H2BC4 (H2B clustered histone 4)
- H2BC5 (H2B clustered histone 5)
- H2BC7 (H2B clustered histone 7)
- H2BC8 (H2B clustered histone 8)
- H2BC9 (H2B clustered histone 9)
- H3C10 (H3 clustered histone 10)
- H4C8 (H4 clustered histone 8)
- HECA (HECA ribonucleoprotein granule regulator)
- HK2 (hexokinase 2)
- HMGCR (3-hydroxy-3-methylglutaryl-CoA reductase)
- HMGCS1 (3-hydroxy-3-methylglutaryl-CoA synthase 1)
- HSP90AB1 (heat shock protein 90 alpha family class B member 1)
- HSPA6 (heat shock protein family A (Hsp70) member 6)
- IDI1 (isopentenyl-diphosphate delta isomerase 1)
- IER5 (immediate early response 5)
- IFI27 (interferon alpha inducible protein 27)
- IFI6 (interferon alpha inducible protein 6)
- IL13RA2 (interleukin 13 receptor subunit alpha 2)
- INSIG1 (insulin induced gene 1)
- ITGA6 (integrin subunit alpha 6)
- KDM3A (lysine demethylase 3A)
- KDM7A (lysine demethylase 7A)
- KLK5 (kallikrein related peptidase 5)
- KRT5 (keratin 5)
- L1CAM (L1 cell adhesion molecule)
- LAMP1 (lysosome associated membrane protein 1)
- LSS (lanosterol synthase)
- MSMO1 (methylsterol monooxygenase 1)
- MT1X (metallothionein 1X)
- MTSS1 (MTSS I-BAR domain containing 1)
- MYBL1 (MYB proto-oncogene like 1)
- NADK (NAD kinase)
- NDRG1 (N-myc downstream regulated 1)
- NELL2 (neural EGFL like 2)
- NEU1 (neuraminidase 1)
- NXN (nucleoredoxin)
- ODC1 (ornithine decarboxylase 1)
- OGA (O-GlcNAcase)
- OSBPL3 (oxysterol binding protein like 3)
- PAX5 (paired box 5)
- PELI1 (pellino E3 ubiquitin protein ligase 1)
- PMAIP1 (phorbol-12-myristate-13-acetate-induced protein 1)
- PRSS21 (serine protease 21)
- RBM6 (RNA binding motif protein 6)
- RGS13 (regulator of G protein signaling 13)
- RRAGC (Ras related GTP binding C)
- RSRP1 (arginine and serine rich protein 1)
- RUBCN (rubicon autophagy regulator)
- SC5D (sterol-C5-desaturase)
- SCD (stearoyl-CoA desaturase)
- SERPINB5 (serpin family B member 5)
- SLC25A4 (solute carrier family 25 member 4)
- SLC6A8 (solute carrier family 6 member 8)
- SMYD3 (SET and MYND domain containing 3)
- SNN (stannin)
- SQLE (squalene epoxidase)
- SREBF1 (sterol regulatory element binding transcription factor 1)
- STXBP1 (syntaxin binding protein 1)
- TFRC (transferrin receptor)
- TIPARP (TCDD inducible poly(ADP-ribose) polymerase)
- TKTL1 (transketolase like 1)
- TMEM158 (transmembrane protein 158)
- TOB1 (transducer of ERBB2, 1)
- TUBB2A (tubulin beta 2A class IIa)
- TUBB2B (tubulin beta 2B class IIb)
- TUFT1 (tuftelin 1)
- TXNIP (thioredoxin interacting protein)
- UBXN7 (UBX domain protein 7)
- WIF1 (Wnt inhibitory factor 1)

Down-regulated or lower (208):
ABCA8, ABCC3, ABCG2, ABLIM1, ACAA2, ACOX2, ACTA2, ADGRG1, AHNAK2, AKR1B1, AKR1B10, AKR1C1, AKR1C2, AKR1C3, ALDH1A1, ALDH3A1, AMACR, ANG, ANP32A, ANXA1, ANXA11, AQP3, ASPH, ATF1, AXL,
B3GNT1, BDH2, BICC1, C1R, C1S, C3, C5, CA12, CALD1, CALR, CAP2, CAPN2, CAST, CBR3, CCL2, CDH2, CDH6, CEACAM5, CEACAM6, CFI, CFLAR, CKLF, CLDN10, COL1A1, COL3A1,
COL4A1, COL5A1, COL5A2, COL6A3, CP, CPS1, CRIM1, CRYZ, CSGALNACT1, CTSS, CXCL5, CXCL8, DEFB1, DHRS3, DPYD, ECHDC2, ECI2, EDN1, EGFR, EIF4B, ELF3, ELP5, EMP3, F2R, F2RL1,
FAM114A1, FAM13A, FEZ2, FGB, FHL1, FMO5, FSTL1, FXYD5, GALNT12, GATM, GDF15, GJA1, GLIPR1, GLRX, GNG11, GSAP, GUCY1A1, GUCY1B1, GUSBP3, HBB, HDGFL3, HMGA2, HMGCS2, HOPX, HOXA5,
HOXB2, HPGD, HSD17B11, ID3, IFRD2, IGFBP3, IGFBP4, IL15, IL1R1, IMPA2, JADE2, KRT7, LOX, LPAR1, LPGAT1, LRRC17, LXN, MAP7, MET, MFF, MLLT11, MLPH, MUC16, MYLK, NNMT,
NPAS2, NPTX1, NR3C1, NRP1, NTS, OLFML3, PAPSS2, PCLAF, PDE4B, PDE4D, PDGFD, PIGB, PKIG, PLAAT4, PLAC8, PLSCR1, PLSCR4, PLXNC1, POLE2, PON2, PON3, PPARG, PRDX3, PRKACB, PRKCH,
PRSS23, PSD3, PSMB8, PTGIS, PTGS2, PXDN, PYCR1, RAP1GAP, RBKS, RCN1, RGS2, RHOBTB1, RNASE4, RPL38, RPS11, S100P, SCP2, SERPINB6, SLC16A4, SLC27A2, SLC2A10, SLC47A1, SLC4A4, SLCO1B3, SNAP25,
SNRPE, SORBS3, SPARCL1, SPATA20, SRGN, ST3GAL5, STEAP1, SUV39H1, SYNE1, TCERG1, TCIM, TFPI, TFPI2, TGM2, TM4SF1, TNFAIP6, TNS3, TOP2A, TPGS2, TPM1, TPRKB, TRAM1, TSPAN6, TXNDC9, UGT2B28,
UPK1B, VAV3, VCAM1, VCAN, WFDC2, WIPF1, WWTR1, ZWINT
